Gene set: CPC014 MCF7 6H-BRD-A13914662-10.0
Species: Homo sapiens
Database: Enrichr library LINCS L1000 Chem Pert
Set type: genes differentially expressed after treatment with a drug or compound
Resource: https://clue.io/

Up-regulated or higher (19):
ABCC6, ACSBG1, AFF1, AGRN, ALDOB, AMT, ANKRD12, B3GALT1, CASKIN2, CD81, CLN3, CRB1, CRBN, EP300, NOC2L, NOL3, PTK2B, RASGRF1, RPAP1

Down-regulated or lower (1):
- H2BC8 (H2B clustered histone 8)
